Set: BRD-K13169950_-666_HT29_6.0_h_10.0_um
Species: Homo sapiens
Database: Harmonizome dataset LINCS L1000 CMAP Signatures of Differentially Expressed Genes for Small Molecules
Set type: small molecule perturbation
Association: gene-small molecule associations by differential expression of gene following small molecule perturbation
Measurement: gene expression by L1000 assay

Increased expression (37):
1060P11.3, ADM, AKR1C1, ALDH5A1, BCL6, CD163, CDKN1A, CRISP3, CXCL8, DHRS2, ECM1, F13A1, FOSL1, GADD45A, GCLM, GGH, GUSBP11, HBB, HLA-B, HLA-C, HMOX1, IGL, IGLL3P, JMJD6, JUN,
KRT17, KRT6A, MAP1LC3B, MPO, PLAUR, POPDC3, RB1CC1, SLBP, SLC16A1, SLC30A1, TUFT1, UGDH

Decreased expression (35):
AGR2, AHR, ASCL1, AURKA, BUB1, CAPG, CCNA2, CCNF, CDC25B, CDKN2C, CDKN3, CENPA, CHMP4A, DLGAP5, FAM13A, GATA2, HMMR, KIF20A, LAMB1, LGALS1, NHERF1, NR2F2, PECAM1, PLAC8, PLK1,
POP5, PRSS2, PSRC1, PTGS2, RBM47, RGS2, SOX4, TGM2, TM4SF1, TRIB2
